Gene list: High-Fructose Corn Syrup Enhances GSE126858 1
Species: Mus musculus
Database: Enrichr library RNAseq Automatic GEO Signatures Mouse
Study: GSE126858
Set type: genes differentially expressed between conditions of a GEO RNA-seq study

Up-regulated or higher (250):
2010106E10Rik 2200002D01Rik 2610528J11Rik Aamdc Abat Abcd1 Abcg5 Abcg8 Acaa1a Acadm Acbd4 Ace Acox1 Acsl5 Adap1 Akr1b7 Aldh9a1 Alpi Als2 Amdhd2 Amn Anks4b Aoc1 Ap2a2 Aqp1
Aqp11 Atp1a1 Atp1b1 Atp6v0a2 B4galnt1 BC025446 Bend7 Brpf3 Btnl1 Btnl2 Btnl5-ps Btnl6 Ca13 Calml4 Camta2 Casp1 Ccl25 Cdkn2b Ces2a Ces2c Ces2e Chchd7 Chdh Chp2 Clcn2
Clic5 Clrn3 Cndp2 Cobl Coro7 Cracd Crip1 Cryl1 Cyp2c65 Cyp3a13 Cyp4f13 Cyp4f14 Cyp4v3 Dgat1 Dgcr6 Dhrs11 Dnm1 Dolpp1 Gpt Dpep1 Dpp4 Dpyd Dqx1 Edn3 Ehhadh
Enpep Entpd5 Epb41l3 Epn1 Eps8l2 Erbb2 Erbb3 Erlin1 Espn Esrra Exoc3l4 Ezr Fahd1 Fam20a Fam8a1 Fam98c Fbp2 Fmo4 Fzd5 Gal3st2 Galm Gdpd2 Ggt6 Gk Glod5
Glrx Gm11437 Gm7336 Gna11 Gng12 Gnpda1 Gpd1 Gphr Guca2b Gucd1 H2-T3 H2-T5 H2-T7 Hacl2 Hadh Hagh Hectd3 Hkdc1 Hnf4g Hpgd Hps5 Ikbke Il17rc Inpp5j Khk
Mpp1 Klc4 Lclat1 Lipe Lmbr1l Lpar1 Lrrc75a Maf Man1a Maoa Mapk13 Me2 Mep1a Mme Mocs2 Mogat2 Mtmr4 Mttp Myo1a Naaladl1 Nadsyn1 Naprt Nat8 Nat8f4 Nherf1
Nr1d1 Nr3c1 Ogdh Pbld2 Pde9a Pdk2 Pepd Pex16 Pfkfb4 Pgap6 Ggt1 Pgrmc1 Pheta1 Pla2g12b Plcb3 Plekhg6 Plgrkt Pls1 Ppp1r14d Prkcz Prlr Prxl2b Tep1 Pttg1ip Qng1
Rab17 Rab8a Rfng Rwdd2b Rxra Sar1b Sec23a Sectm1b Selenbp1 Sema4a Sesn1 Sfxn1 Sgpl1 Shpk Sis Slc13a2 Slc15a1 Slc16a5 Slc22a4 Slc25a15 Slc25a44 Slc26a3 Slc26a6 Slc27a4 Slc2a9
Slc34a2 Slc35e2 Slc3a1 Slc43a2 Slc51a Slc52a2 Slc52a3 Slc5a1 Slc5a11 Slc60a2-ps1 Slc6a20a Slc6a4 Slc7a9 Smim22 Smim24 Snph Snx25 Soat2 Spata2 Spink1 Stap2 Sult2b1 Synpo Tcn2 Tkfc
Tldc2 Tm6sf2 Tmc8 Tmem150b Tmem19 Tmem236 Tmem41a Tmem98 Tnfaip8l2 Tom1l2 Treh Trpm4 Tspan15 Ttyh2 Tubal3 Txndc17 Ugt2b34 Ush1c Usp37 Vdr Vil1 Vnn1 Xpnpep2 Zfyve21 Zzef1

Down-regulated or lower (250):
Abcc1, Abcc4, Abl2, Acer2, Actn1, Adam8, Adcy1, Add2, Adgrl2, Amd1, Amotl1, Anxa1, Arhgap40, Arhgef12, Arhgef17, Ass1, Atxn10, Avil, Bcam, Bean1, Bmp7, Bpifb5, Cald1, Camsap2, Casp6,
Cavin1, Cbarp, Cbr2, Cbx6, Ccdc136, Ccdc3, Cd276, Cd44, Cd9, Cdc42ep1, Cdr2l, Cfi, Col18a1, Col1a1, Col3a1, Col4a2, Col5a2, Col6a3, Crispld2, Csnk1e, Cttnbp2nl, Ctxn1, Cxcl17, Cyp21a1, Dbn1,
Ddx21, Dkk2, Dmpk, Dock4, Dpysl3, Dusp4, Ecm1, Ecscr, Eddm13, Efemp2, Efhc2, Eif3a, Eml1, Epn3, Esam, Esyt3, Etv5, Eva1a, Eva1b, Evx1, Extl3, Fads1, Fbf1, Fbn1, Fermt2,
Fgf3, Fkbp9, Flt1, Fn1, Foxf1, Frem2, Fstl1, Fxyd3, Gkn1, Gm11978, Gm13889, Gpc1, Grhl3, Gstm5, Gtf2i, Hacd4, Hebp2, Homer3, Hspb1, Hspb8, Ier5l, Iffo2, Ifitm1, Ifitm2, Il1rl1,
Inf2, Rif1, Insyn1, Irx5, Itga5, Itm2c, Klc3, Knop1, Lamb1, Lamc1, Llgl1, Loxl2, Lrrk1, Ly6g6e, Macc1, Maged1, Map6, Mdfi, Mecom, Megf10, Mex3a, Mex3d, Mgat5b, Mmp10, Mmp13,
Mmp14, Msi2, Msrb3, Mtap, Mug5, Myo1b, Myof, Nav1, Nav2, Ncs1, Nectin4, Nedd4, Nfe2l3, Nid1, Nkd1, Npy, Nup155, Nup188, Nxn, Olfml2b, P3h1, P4ha2, Pacsin3, Paics, Pcbp4,
Pcdhgc3, Pcsk6, Pdgfrl, Pdlim7, Pea15a, Pgm2l1, Phldb2, Pik3r3, Pla2g12a, Plcd3, Pls3, Plxnb1, Podxl, Ppat, Prex2, Prox1, Prrc2b, Prss56, Psapl1, Ptk7, Rarb, Rbfox2, Rbms3, Rbmxl1, Rdh10,
Rgs12, Rgs5, Rhoj, Ripply1, Rnf150, Rnf43, S100a14, Saa3, Samd12, Scn3b, Selenon, Sema3f, Sema4c, Sp5, Sh3pxd2b, Siglec15, Sinhcaf, Slc1a4, Slc38a1, Slc44a5, Slc7a6, Slco5a1, Smarcc1, Snx10, Sorcs2,
Sox4, Spock2, Spon1, Sptbn2, Srpx2, Stk38l, Synj2, Tcaf1, Tceal9, Tcf4, Tead2, Tenm4, Thbs1, Tiam1, Timp3, Tmeff1, Tmem132a, Tmem176a, Tmem176b, Tmprss11e, Tmtc3, Tnfrsf11b, Tnfrsf19, Tpm4, Tspan12,
Ttc21b, Tuba1a, Tubb2b, Tubb6, Tulp3, Twsg1, Vangl2, Vash1, Vgll4, Vill, Vtcn1, Wdr6, Wdr75, Wfdc15b, Wif1, Wnt7a, Wwtr1, Xpo5, Zc3h7b, Zfp185, Zfp266, Zfp618, Zfta, Zmynd8, Znrf3
